Experiment: ETV2 OE HESC HUMAN GSE57395 RNASEQ UP
Species: Homo sapiens
Database: ChEA3 benchmark signatures
Content: genes that go up after a single transcription factor is knocked out, knocked down or overexpressed (GEO study)

Genes (499):
F2R, VASH1, RPS24, QKI, TRIP12, H3-3A, DSP, INPP5D, TUBB2B, ETS1, RGS3, SREBF2, EOGT, PCSK9, DNAJC10, SHANK3, HSP90AA1, CLTC, PREX1, HNRNPL, TNFRSF10C, IDH1, HNRNPK, PDIA6, SLC35E2B,
TJP1, SEPTIN6, AAK1, RANBP2, SEPTIN11, YWHAQ, SETBP1, ADGRL2, USP22, B2M, MMP14, SPTBN1, IGDCC3, TNFRSF10B, PLXND1, BMP2K, SMARCA5, HDAC7, TXNRD1, LPP, MAVS, SON, CTSC, SQLE, GDI2,
ARHGEF12, ADAM10, LAPTM4B, RBFOX2, HIF1A, YWHAE, DDX21, NOTCH4, FMNL3, FLNB, NOTCH1, RNASE12, KMT2D, TOP2B, ZNF521, SACS, PRCP, TLN1, RPL30, PLEC, RASGRP3, PHACTR2, NBEAL2, CAND1, MAP4K4,
IL17RD, GNAS, DEK, UBB, CRIM1, AHNAK, EIF3CL, ITM2B, IFI16, SLC7A5, SEPTIN9, ADD1, PALM2AKAP2, FSCN1, RPL26, TFPI, KLHL3, DCBLD1, NLN, FURIN, HERC2, RPS27A, MPZL1, NUDT3, COLEC12,
RPS4X, FBLN1, EIF5, HSP90B1, LBR, THY1, IPO5, JMJD1C, HNRNPD, XPOT, FLI1, ADH5, SLC22A5, RALB, CALD1, ITGB5, UNC5B, NRP1, CALM1, AFDN, CNTNAP2, RPL7, BLTP2, ADAM19, PRTG,
RBM39, TIE1, APLP2, TPT1, KDR, AZIN1, NAP1L1, RCN1, GJA1, JAM3, PREX2, SEMA3G, BTN3A3, TRIO, IGF2R, SOX7, MYH10, TUBA1A, TGM2, TACC1, CCT5, HNRNPA3, RFLNB, FGD5, NISCH,
VWF, CLDN5, TPM3, PIEZO1, SLC2A1, CTSB, TRIM24, PRRC2C, PRKDC, IVNS1ABP, RHOA, TAB2, ARHGAP28, PDIA4, BCLAF1, NUCLEOLIN, PLS3, RALA, CD93, EPAS1, BGN, JAG2, SLC22A23, ACLY, TMPO,
TMBIM6, EIF4G2, BIRC6, SOD2, CTNNB1, SRSF3, DNMT3A, FERMT2, MRC1, ITGA9, MARCKSL1, GIMAP8, WWC3, ROBO1, SF3B1, CALM3, TNFRSF1B, RGS5, CNN3, RAPGEF1, HSPA5, RNF213, BZW1, PRND, CDH2,
ADAMTS9, DHCR24, PPM1F, TIMP3, NUCKS1, MACF1, DHX9, TAOK2, ENPP2, PEAK1, PABPC1, MECOM, SSH2, PHGDH, HNRNPA1, PLK2, TMEM123, HNRNPDL, AP2B1, CDH5, COL5A2, FN1, SET, ARHGEF7, RAPGEF5,
VCL, SEPHS1, MYH9, SPON1, ARHGAP29, SMG1, VPS26B, MT-CO1, HIPK2, NDST1, WARS1, HOMER2, FKBP1A, ANXA5, WSB1, CSDE1, MAPK6, PGAM4, PAICS, DYSF, IGFBP4, NID2, CHST15, EIF4G1, LTBP1,
KTN1, SEC61A1, YWHAZ, TUBB2A, TP53I11, MTHFD2, ECPAS, RPS3, HSPG2, GOLGB1, COL4A1, PPP1CC, RPS23, PPIA, NKTR, SEL1L3, NOL4L, YES1, SEC14L1, HDAC2, JCAD, POU5F1, FADS2, DOCK9, CSE1L,
NCKAP1, ILF2, LIMCH1, ENO1, ATP1A1, THSD1, MDN1, SETX, YBX1, ADGRF5, SLC39A8, XRCC5, MPRIP, SHC1, DICER1, SLC25A3, PLVAP, PHLDA1, RHOB, ITGA5, LDHB, KMT2A, SOX4, APP, PECAM1,
WNK1, DSG2, SERPINE2, ARAP3, RPL17, RPS6, CTNNA1, SEMA6A, ASCC3, PXDN, PTBP1, GLUL, HMGCS1, MYO7A, PDIA3, GNAI2, CEMIP2, PTPN12, CALR, BCL6B, HSPD1, ALPK3, RPS25, CXCL5, RPS20,
PRPF8, RPL19, PSME4, RDX, MAGED2, SCARB2, EEF1G, RHOJ, COL4A2, VIM, XPO1, RPL23, FAM107B, HNRNPM, FSTL1, SERBP1, PALD1, SPARC, COL6A2, TGFBR3, ADD2, AP2M1, NBPF15, NREP, KLF6,
HNRNPA2B1, IQGAP2, EFCAB14, F11R, PSAT1, CHST1, ETV2, ACSL4, RPL15, FLT1, PRPF40A, RPL6, FTH1, MORF4L1, DCHS1, CTNND1, HNRNPC, TTYH3, AFAP1L1, TSPAN18, H1-0, DDX3X, RPS9, HERC2P2, SELENON,
CDC42BPB, VAV3, SERINC5, MMRN1, DDX5, COL5A1, FMNL2, MARCKS, RTN4, ITGAV, PTPRB, ELK3, MSN, RPL14, MYSM1, MT-CYB, CD276, PPP1R3B, RPL13A, SMTN, DST, UBE2D3, FTL, TGOLN2, PIK3C2B,
ITPR3, ENC1, PLCG1, TPM4, LIMK2, TUBA1B, SBF2, LAPTM4A, VCAN, EPB41L2, PTPRM, CAPN2, FAT4, STMN1, RESF1, FRZB, DOCK6, TNPO1, EIF4EBP2, MAP1B, G3BP2, CFLAR, JAK1, FAM124B, CD99,
RPL9P8, RASSF2, ZMIZ1, EFNB2, F2RL2, LPL, SRP9, FDFT1, HNRNPH1, LAMB1, CAP1, NACA, SPTAN1, COL1A2, RAN, DYNC1H1, SH2B3, BCAT1, CORO1C, UBR4, RPS6KA2, HNRNPR, HLA-B, GREB1L, HLA-C,
RPLP0, FLT4, TAGLN, ECE1, ANOS1, WASF2, MAST4, H2AZ1, HMGB1, EXOC5, TMSB10, ITGB1, ACTR2, CALM2, EIF3E, PEA15, ATP5F1A, ADD3, FBN2, HUWE1, CD34, TEK, KRT8, UTRN, RPL4,
FYN, SIPA1L2, ESYT1, GNB1, STAB1, AP1B1, GDPD5, NPM1, RPS8, TPR, NSD1, NCOA4, MATR3, HMGCR, HMGN1, PLAGL1, TTC3, RPL5, AKAP13, HLA-E, ARPC2, SRGAP3, NID1, PRKD3
